Set: fluphenazine-5880
Species: Homo sapiens
Database: Harmonizome dataset CMAP Signatures of Differentially Expressed Genes for Small Molecules
Set type: small molecule perturbation
Association: gene-small molecule associations by differential expression of gene following small molecule perturbation
Measurement: gene expression by microarray

Increased expression (100):
- AAMDC (adipogenesis associated Mth938 domain containing)
- AKAP13 (A-kinase anchoring protein 13)
- AKAP8L (A-kinase anchoring protein 8 like)
- AP1S1 (adaptor related protein complex 1 subunit sigma 1)
- ARHGAP26 (Rho GTPase activating protein 26)
- ARHGDIA (Rho GDP dissociation inhibitor alpha)
- ARHGEF2 (Rho/Rac guanine nucleotide exchange factor 2)
- ATOSB (atos homolog B)
- AVL9 (AVL9 cell migration associated)
- AVPR1A (arginine vasopressin receptor 1A)
- BTN3A3 (butyrophilin subfamily 3 member A3)
- CACNG1 (calcium voltage-gated channel auxiliary subunit gamma 1)
- CATSPERZ (catsper channel auxiliary subunit zeta)
- CBFA2T2 (CBFA2/RUNX1 partner transcriptional co-repressor 2)
- CCDC85C (coiled-coil domain containing 85C)
- CCNG2 (cyclin G2)
- CCNO (cyclin O)
- CCPG1 (cell cycle progression 1)
- CD70 (CD70 molecule)
- CDKN1A (cyclin dependent kinase inhibitor 1A)
- CEACAM1 (CEA cell adhesion molecule 1)
- CLCN7 (Cl-/H+ antiporter 7)
- CNNM1 (cyclin and CBS domain divalent metal cation transport mediator 1)
- CNPPD1 (cyclin Pas1/PHO80 domain containing 1)
- COBL (cordon-bleu WH2 repeat protein)
- CTNS (cystinosin, lysosomal cystine transporter)
- DAPK3 (death associated protein kinase 3)
- DDIT3 (DNA damage inducible transcript 3)
- DDIT4 (DNA damage inducible transcript 4)
- DENND3 (DENN domain containing 3)
- DENND4A (DENN domain containing 4A)
- DNAJB9 (DnaJ heat shock protein family (Hsp40) member B9)
- DNAL4 (dynein axonemal light chain 4)
- DYNC1LI2 (dynein cytoplasmic 1 light intermediate chain 2)
- ELAC2 (elaC ribonuclease Z 2)
- ELMO3 (engulfment and cell motility 3)
- EML2 (EMAP like 2)
- F7 (coagulation factor VII)
- FICD (FIC domain protein adenylyltransferase)
- FUT6 (fucosyltransferase 6)
- GLS2 (glutaminase 2)
- GLYR1 (glyoxylate reductase 1 homolog)
- HERPUD1 (homocysteine inducible ER protein with ubiquitin like domain 1)
- HSPA5 (heat shock protein family A (Hsp70) member 5)
- ICA1 (islet cell autoantigen 1)
- IL6 (interleukin 6)
- INSIG1 (insulin induced gene 1)
- KDM4B (lysine demethylase 4B)
- KLHL24 (kelch like family member 24)
- KRT34 (keratin 34)
- LILRB3 (leukocyte immunoglobulin like receptor B3)
- LIPG (lipase G, endothelial type)
- LMNB1 (lamin B1)
- MASP2 (MBL associated serine protease 2)
- MBNL3 (muscleblind like splicing regulator 3)
- MMP1 (matrix metallopeptidase 1)
- MXD3 (MAX dimerization protein 3)
- N4BP2L1 (NEDD4 binding protein 2 like 1)
- NDRG1 (N-myc downstream regulated 1)
- NEBL (nebulette)
- NEK11 (NIMA related kinase 11)
- NEURL1 (neuralized E3 ubiquitin protein ligase 1)
- NUPR1 (nuclear protein 1, transcriptional regulator)
- OAS1 (2'-5'-oligoadenylate synthetase 1)
- PCDH11X (protocadherin 11 X-linked)
- PCDH11Y (protocadherin 11 Y-linked)
- PIK3IP1 (phosphoinositide-3-kinase interacting protein 1)
- PLCD1 (phospholipase C delta 1)
- PLIN2 (perilipin 2)
- PPIL2 (peptidylprolyl isomerase like 2)
- PRICKLE3 (prickle planar cell polarity protein 3)
- PTGS2 (prostaglandin-endoperoxide synthase 2)
- PTPRH (protein tyrosine phosphatase receptor type H)
- PWAR5 (Prader Willi/Angelman region RNA 5)
- RAD23B (RAD23 nucleotide excision repair protein B)
- RAD54B (RAD54 homolog B)
- RARG (retinoic acid receptor gamma)
- RTN2 (reticulon 2)
- RUNX1 (RUNX family transcription factor 1)
- SH2D3A (SH2 domain containing 3A)
- SHOX2 (SHOX homeobox 2)
- SLC1A4 (solute carrier family 1 member 4)
- SLC35A2 (solute carrier family 35 member A2)
- SLCO1A2 (solute carrier organic anion transporter family member 1A2)
- SNX1 (sorting nexin 1)
- SQSTM1 (sequestosome 1)
- SSBP2 (single stranded DNA binding protein 2)
- STAC (SH3 and cysteine rich domain)
- STX7 (syntaxin 7)
- TANC2 (tetratricopeptide repeat, ankyrin repeat and coiled-coil containing 2)
- TBC1D30 (TBC1 domain family member 30)
- TCF3 (transcription factor 3)
- TJAP1 (tight junction associated protein 1)
- TRIB3 (tribbles pseudokinase 3)
- TSPAN32 (tetraspanin 32)
- TTC12 (tetratricopeptide repeat domain 12)
- UCP1 (uncoupling protein 1)
- ULBP2 (UL16 binding protein 2)
- WNT7A (Wnt family member 7A)
- ZNF407 (zinc finger protein 407)

Decreased expression (99):
NUDT2, HIRIP3, TCTN1, CYP27B1, H2AC11, RNF31, NAG18, POLD1, ACOX2, TUBA3C, ARHGAP45, B4GALNT1, H1-4, ZNF350, NDP, RPL23AP32, P2RX5, DNAJC22, RPAP1, FAAP24, CDH3, H2BC10, ZMYM1, STAG3L4, TRAIP,
ZC3H12A, ZNF85, NDE1, GTF2H2B, MAPK12, KIF13B, LYPD1, LIMS2, METRN, HAMP, CDK3, FLRT3, TRPV1, MCM3AP-AS1, FGF13, SIDT1, FHOD1, ZNF276, FAM50B, GPR3, CDH7, PSMB8, ABHD18, PHC1, GRWD1,
TOR3A, AGPAT3, MAGEH1, DDX31, EEF2KMT, C1orf159, FAAP100, ENTPD5, AUH, ARSJ, CNTNAP3B, KIAA1549L, GLCE, TRAPPC14, RAD54L2, ZNF426, TNFSF13, UROS, SCN1B, TRDMT1, BRIX1, PALMD, DCAF13, S100A4, MCRS1,
PRMT7, RPL10L, KYAT1, SNHG3, DLEU2, RAB3A, SCAMP5, NCS1, CRYBA2, EFNA3, DEAF1, ZNF107, TAOK1, TEDC2, TOR4A, OR7E47P, CPED1, ECM1, KIAA0894, C11orf68, ASB13, RNF126P1, GIT1, SIRT2
